Organism: Mus musculus
Source: Enrichr library RNAseq Automatic GEO Signatures Mouse
Set type: genes differentially expressed between conditions of a GEO RNA-seq study

Up-regulated or higher (250):
Itga6, Etv1, Nabp2, AI593442, Ddx3y, Gramd4, Wnt5b, Acsl5, Gxylt2, Cyp26b1, Tufm, Xpot, Cnn2, Alkal1, Tent5b, Cdk17, Tnfaip3, Dtnb, Cxcl11, Ankrd1, Gm4353, Gvin2, Reps1, Cdk1, Fgf7,
Antxr1, Amph, Smarcc2, Rbm20, Eps8, Mcmbp, Peg3, Baz2a, Msx1, Slc25a3, Rab5b, Fst, Maf, Cd34, Cdh3, Eif3c, Sema5a, Osbp, Washc3, Apol6, Areg, Rab21, Prdm4, Pcdhgb2, Gsap,
Gpx4, Cadm1, Tm4sf1, Nptx1, Irx2, Ptprk, Daam2, Mapk3, Arl2, Ngef, Mapk13, 2310022B05Rik, Uqcr11, Slc60a2b, Cmah, Ifi27, Batf2, Cdh4, Sgk1, Chrdl1, Slc35f1, Klra4, Rps26, Arnt2, Notum,
Fhdc1, Mmp16, Dlk2, Phf11d, Nap1l1, Gm14137, Nav3, Avpi1, Zdbf2, Sfxn3, Rgl1, Csnk1g2, Pa2g4, Nupr1, Mlh3, Rpl15-ps2, Slfn3, Ptchd1, Anxa3, Lama2, Syne1, Sema6a, Rab11fip2, Ca5b, Btf3l4,
Rpl41, Cldn1, Galc, Cxadr, Eef2, Frk, Myl12b, Ckb, Trappc10, Zwint, Sgsm1, Col18a1, Asf1a, Ano1, Hbs1l, Tbx2, Mcu, Cxcl12, Ank3, Sox4, Lars1, Coro1b, Gdf11, Sema3c, Rps6ka1,
Fus, Dctn2, Pawr, Rnf146, Mtmr11, Tdg, Erlin2, Reep3, Ikzf4, Pou2af3, Htra1, Ankrd52, Stx4a, Vcan, Macroh2a2, Spns2, Cacna1h, Oat, Rab3ip, Bloc1s1, Uty, Klf5, Vta1, Eif2s3y, Prex2,
Cgnl1, Nrg1, Lims1, Gbp4, Ide, Sp110, Specc1l, Micu1, Btaf1, Tgfb1i1, Tspan15, Slc22a23, Hddc2, Bub3, Crabp1, Lgals3, Map2k2, Gm6969, Mpeg1, Tbpl1, Bhlhe22, Lta4h, Tjp2, Otud1, Aldoa,
Npnt, Hycc1, Kif22, Nedd1, Smarcb1, Wdr11, Sumo3, Il1rl1, Ripk2, Atxn7l3b, Prkg2, Bckdk, Scarf2, Tgtp1, Zfp646, Cdx2, Shmt2, Sall1, Perp, Bcr, Cdk6, Ctsz, Lhx9, Fmnl1, Rps4l,
Cdk4, Nr2f2, Gchfr, Tle5, Cdh23, Gfra1, Fam171a1, Kdm5d, Rrp1, Stxbp6, Pttg1ip, Prdm8, Adarb2, Ctnnal1, Rassf3, Tmpo, Gsdmd, Med16, Bmp8b, Irx1, Eya1, Dagla, Cnksr3, Tspyl1, Marchf9,
Rps15, Foxg1, Syne2, Helz2, Nmt2, Podxl, Cd24a, Gm3650, Riok3, L3mbtl3, Nphs1, Ndrg1, Mbd3, AIM1, Myof, Cyld, Ezr, Lama5, Dnajc14, Ctnnd1, Evl, Cirbp, Zranb1, Wwc1, Hunk

Down-regulated or lower (250):
Abcc1, Abl1, Abr, Acvr1b, Adam15, Adam8, Adamts14, Adgre5, AI661453, Aif1l, Akap12, Akap13, Akna, Aldh1a1, Aldh7a1, Ampd3, Angpt2, Angptl2, Apbb1ip, Aplp1, Aqp1, Arhgap36, Arhgef10l, Arl5a, Armcx2,
Armcx4, Ass1, B3glct, Bche, Bltp1, Bmp7, C2, Cad, Calcrl, Calr, Casp1, Cbr3, Ccl2, Cct8, Cd209c, Cdk18, Celf4, Chd7, Chst11, Cip2a, Clgn, Clip2, Coxfa4l3, Cp, Crlf1,
Csprs, Ctsc, Ctsl, Cxcl10, Cyba, Dapk1, Dclk1, Ddx20, Dkk3, Dock3, Ece1, Edn1, Eif3j1, Elovl4, Emilin2, Epb41l4a, Epsti1, Ereg, Fads3, Fads6, Fat4, Fgf10, Fgl2, Fmn1, Foxred2,
Fstl3, Fxyd5, Galnt18, Gas7, Rgs16, Get1, Gfm1, Ggta1, Gldc, GM10040, Gm10182, Gm16867, Gm26992, Gm42674, Gm7609, Gpi1, Gpr176, Grb14, Gucy1a2, Gusb, Gys1, H1f2, Herc6, Hhip, Hip1,
Hspa13, Hspb8, Htr2a, Ica1, Icam1, Ifi30, Ifi44, Igf2r, Igfbp2, Ildr2, Isl1, Isyna1, Itm2a, Itpkb, Itpr1, Itpripl2, Ivd, Jph2, Kcnd1, Kdm5c, Khsrp, Kif1a, Klk8, Lce1g, Lepr,
Lgals9, Lima1, Lmo1, Lox, Lpin3, Lpl, Lrrc32, Lrrc4c, Lrrc8d, Ly6a, Ly6e, Map2, Matn2, Mcam, Mcfd2, Megf10, Mest, Mid1, Mmp3, Morc3, Ms4a4d, Mx2, Ndrg2, Nectin2, Nid1,
Nnmt, Noct, Nppb, Nup98, Oas1g, Oasl1, Olfm1, Or2y7, Pax2, Pcdh17, Pcdh9, Pcdhga10, Pcdhga7, Pcsk6, Pdgfc, Pear1, Pfkfb3, Pfkp, Phldb2, Pla1a, Plau, Plxdc2, Plxnd1, Pmepa1, Pop1,
Ppic, Mbp, Prmt2ip, Prpf3, Ptgfrn, Ptgr1, Ptgs1, Ptpn22, Ptprf, Ptx3, Pvr, Qpct, Rbm15, Rcn3, Reep2, Rnase4, Rsbn1, Rtn4r, S100a16, S100a4, Samd9l, Sdc3, Selenom, Serpine1, Sesn2,
Shox2, Skil, Slc16a1, Slc1a5, Slc35g1, Slc38a6, Slc39a1, Slc39a7, Slc39a8, Slc43a3, Slc6a8, Slfn5, Slfn8, Snx30, Sp100, Spata13, Spta1, Ssr1, St3gal1, Stag3, Stard9, Tbc1d23, Tbx3, Tcaf2, Tchh,
Tcof1, Tead2, Tgfb3, Thbd, Tll1, Tmed9, Tmem181a, Tnfaip2, Tnfrsf1b, Tns3, Tnxb, Tor3a, Tor4a, Trim25, Trim30a, Trim30d, Trpc6, Ttc39b, Unc5b, Unc5c, Unc5d, Vcam1, Xrcc1, Xylb, Zfp850

Gene set: Important Cyp1B1 Adhesive Migratory GSE145103 1
Study: GSE145103
